TGFb
Mus musculus, PROGENy, top 500 responsive genes

Method: consensus signature learned from many pathway perturbation experiments; genes are ordered by significance

Genes that rise when the pathway is active (362):
- Tspan2: weight 5.50
- Smad7: weight 7.63
- Nox4: weight 5.91
- Col4a1: weight 6.34
- Cavin4: weight 4.60
- Id4: weight 4.17
- Bmpr2: weight 4.02
- Skil: weight 4.27
- Rasl11b: weight 2.72
- Comp: weight 9.90
- Lmcd1: weight 5.68
- Mras (muscle and microspikes RAS): weight 5.20
- Id1 (inhibitor of DNA binding 1, HLH protein): weight 12.35
- Syt15: weight 3.86
- Cnn1: weight 4.95
- Adam12: weight 3.97
- Col5a1 (collagen, type V, alpha 1): weight 5.22
- Mfap4: weight 5.81
- Fstl3: weight 6.81
- Il11: weight 6.33
- Id3: weight 10.48
- Ninj2: weight 3.88
- Pln: weight 2.75
- Bgn: weight 3.24
- Crlf1: weight 4.83
- Myoz1: weight 4.96
- Col4a2: weight 4.22
- Col1a1: weight 3.57
- Nuak1: weight 6.10
- Atp10a: weight 2.78
- Cdh2: weight 3.29
- Efr3b: weight 1.33
- Slco2a1: weight 4.87
- Syndig1: weight 1.84
- Acox3: weight 2.72
- Unc5b: weight 3.83
- Galnt10: weight 3.05
- Actc1: weight 3.34
- Lrrc32: weight 5.29
- Pknox2: weight 2.05
- Rflnb: weight 7.31
- Lrrc15: weight 2.30
- Hsd17b6: weight 4.78
- Gopc: weight 2.85
- Rasd2: weight 3.38
- Kirrel3: weight 2.54
- Sh3pxd2a: weight 3.88
- Fbln5 (fibulin 5): weight 4.92
- Islr2 (immunoglobulin superfamily containing leucine-rich repeat 2): weight 2.47
- Yipf5: weight 2.81
- Chst3 (carbohydrate sulfotransferase 3): weight 2.22
- Tuft1: weight 6.01
- Sphk1: weight 6.09
- Sema7a: weight 3.89
- P2rx1: weight 2.76
- Pawr: weight 2.55
- Snai1: weight 3.57
- Lims2: weight 2.27
- Tnfsf4 (tumor necrosis factor (ligand) superfamily, member 4): weight 5.50
- Smad6: weight 2.80
- Bcor (BCL6 interacting corepressor): weight 2.74
- Sgpl1: weight 2.58
- Arfgap1: weight 2.07
- Slc16a2: weight 3.14
- Dcbld1: weight 3.90
- Arhgef40: weight 2.00
- Dsp: weight 5.98
- Col10a1: weight 1.16
- Csdc2: weight 1.66
- Kif26b: weight 1.28
- Lin7b: weight 1.74
- Dlx2: weight 2.67
- Prr5l: weight 2.03
- Septin11 (septin 11): weight 3.12
- Pgm3: weight 2.58
- Cdc42se1: weight 2.14
- Bmp6: weight 1.63
- Dclk2: weight 1.26
- Grb10: weight 3.17
- Nrbf2: weight 3.04
- Smco4: weight 3.86
- Adcy7: weight 2.40
- Fap: weight 2.78
- Erg: weight 0.99
- Igf1 (insulin-like growth factor 1): weight 1.41
- Sulf1 (sulfatase 1): weight 4.74
- Extl1: weight 1.66
- Ldlrad4: weight 1.71
- Ephb3: weight 1.93
- Ctps1: weight 6.37
- Dixdc1: weight 1.85
- Postn: weight 3.00
- Dyrk2: weight 2.21
- Pxdc1: weight 2.64
- Tm6sf1: weight 3.29
- Gxylt2: weight 4.35
- Cbfb: weight 2.93
- Col8a2: weight 1.72
- Myom3: weight 0.90
- Shroom4: weight 1.45
- Amigo2: weight 6.47
- Ankle2: weight 1.79
- Fermt2: weight 3.53
- Adamts4: weight 1.24
- Rnf121: weight 1.28
- Hes1: weight 3.70
- Vstm4: weight 0.95
- Klhl26: weight 1.59
- Gli2: weight 1.38
- Ppp1r13l: weight 2.84
- Ephb2: weight 1.60
- Map6: weight 1.16
- Junb: weight 6.01
- Lrrn3: weight 2.01
- Gadd45b: weight 5.00
- Chst11: weight 3.26
- Zfp553 (zinc finger protein 553): weight 1.75
- Cldn14: weight 1.63
- Dse: weight 2.33
- Ndel1 (nudE neurodevelopment protein 1 like 1): weight 1.27
- Bloc1s2: weight 3.45
- Itih3: weight 2.19
- Rcn3: weight 1.77
- Ivns1abp (influenza virus NS1A binding protein): weight 3.23
- Pnma1: weight 2.38
- Apbb2: weight 1.59
- Mamld1: weight 3.92
- Mboat2: weight 2.42
- Dzip1l: weight 1.20
- Itgav: weight 3.45
- Tmc7: weight 1.79
- Rbp1: weight 2.15
- Col1a2 (collagen, type I, alpha 2): weight 2.17
- Pdgfc: weight 3.29
- Adam19: weight 2.45
- Aqp1: weight 1.80
- Col16a1: weight 2.57
- R3hdml: weight 1.45
- Plxnd1: weight 1.84
- Creb3l2: weight 1.70
- St6gal2 (beta galactoside alpha 2,6 sialyltransferase 2): weight 1.45
- Gls: weight 1.97
- Rara: weight 1.36
- Limk2: weight 2.79
- Zmiz1: weight 1.96
- Ngf: weight 1.46
- Nkd1: weight 1.18
- Limk1: weight 1.20
- Wwc2: weight 1.44
- Fn1: weight 4.11
- Pde11a: weight 0.96
- Tgfbr1: weight 2.28
- Tspan13: weight 3.99
- Gosr2: weight 1.01
- Scx: weight 2.05
- Rhoj (ras homolog family member J): weight 2.71
- Adamts2: weight 1.67
- S1pr5: weight 1.22
- Lancl2: weight 1.57
- Smad9: weight 2.15
- Gabrq: weight 0.84
- Amtn: weight 2.47
- Tenm4: weight 2.03
- Gm94: weight 3.71
- Slc10a3: weight 1.66
- Amz1: weight 1.10
- Zfp821: weight 0.90
- Cachd1: weight 1.83
- Wnt5b: weight 1.60
- Pid1: weight 1.61
- Larp6: weight 1.60
- Acox1: weight 1.25
- Slc22a3: weight 1.25
- Col7a1: weight 3.23
- Dusp26: weight 0.86
- Sec14l2: weight 1.64
- Slc6a19: weight 2.66
- Pck2: weight 4.44
- Adgrf5: weight 1.49
- Id2: weight 5.85
- Ubl3: weight 2.73
- Hbegf: weight 3.84
- Drp2: weight 0.89
- Ssbp3: weight 2.07
- Ankrd44: weight 2.04
- Aebp1: weight 1.55
- Ankrd1 (ankyrin repeat domain 1): weight 4.21
- Adra2a: weight 1.50
- Arl4a: weight 3.23
- Map3k4 (mitogen-activated protein kinase kinase kinase 4): weight 2.40
- Ier5l: weight 4.13
- Sparc (secreted acidic cysteine rich glycoprotein): weight 2.75
- Slc7a5: weight 5.05
- Tmem190: weight 1.49
- Ccdc80: weight 3.95
- Hoxc9: weight 1.62
- Mrc2: weight 1.46
- Minar1: weight 1.29
- Chfr: weight 1.46
- Tbx3: weight 1.96
- Mfap3l: weight 1.15
- Tll2: weight 0.89
- Egr2: weight 6.44
- Ass1: weight 5.73
- Slc3a2 (solute carrier family 3 (activators of dibasic and neutral amino acid transport), member 2): weight 3.48
- Inhbb: weight 2.69
- Sel1l3: weight 1.55
- Fzd7: weight 3.60
- Zfp281: weight 1.99
- Mmp2: weight 1.78
- Nphs2: weight 0.80
- Notch3: weight 1.38
- Gpx7: weight 1.61
- Ptpre: weight 1.70
- Wtip: weight 1.34
- Slc19a2 (solute carrier family 19 (thiamine transporter), member 2): weight 3.07
- Jph2: weight 1.02
- Hnf4a: weight 0.84
- Gata2: weight 1.35
- Pdgfrb: weight 1.70
- Atosb: weight 1.47
- Smarcd3: weight 1.28
- Atp13a2: weight 1.57
- Bend7: weight 0.92
- Prkci: weight 1.58
- Prps1: weight 2.83
- Col5a2: weight 2.61
- Notch2 (notch 2): weight 1.69
- Camkk1 (calcium/calmodulin-dependent protein kinase kinase 1, alpha): weight 0.95
- Psat1: weight 6.25
- Sertad1: weight 3.57
- Il13ra1: weight 1.92
- Tet3: weight 1.36
- Pdlim7: weight 1.59
- Adgra2: weight 1.51
- Stk38l: weight 2.33
- Sptlc2: weight 1.30
- Fbxo32: weight 4.18
- Lbh (limb-bud and heart): weight 3.69
- Cebpg: weight 3.28
- Crip2: weight 2.43
- Frmd6: weight 3.11
- Magi1: weight 0.71
- Eml1: weight 1.59
- Inhbe: weight 3.54
- Ccn2: weight 7.72
- Plek2: weight 3.13
- Dnajc22: weight 1.28
- Tead4: weight 1.86
- Ss18: weight 1.36
- Tagln: weight 4.17
- Dok6: weight 1.06
- Ube2j1: weight 1.55
- Eva1a: weight 2.97
- Nkiras2: weight 1.10
- Arel1: weight 1.09
- Hps5: weight 2.20
- Mthfd2: weight 4.81
- Phldb1: weight 1.01
- Rassf2: weight 3.07
- Sack1g: weight 1.78
- Homer1: weight 3.07
- Golga5: weight 1.49
- Ihh: weight 0.70
- Pdlim4: weight 1.62
- Grk4: weight 0.56
- Hdgfl3: weight 1.30
- Glipr2: weight 2.42
- Nalf1: weight 1.45
- Golt1b: weight 1.89
- Oxtr: weight 3.37
- Arf4 (ARF GTPase 4): weight 1.72
- Derl1: weight 0.92
- Eln: weight 0.87
- Csrp1: weight 2.43
- Slc22a15: weight 2.76
- Furin: weight 1.56
- Htr1d: weight 0.97
- Col15a1: weight 2.78
- Spire1: weight 1.98
- Ccdc8: weight 0.99
- Col4a4: weight 1.46
- Aspn: weight 1.26
- Hacd2: weight 1.96
- Ndst1: weight 1.31
- Tulp4: weight 1.37
- Timp3: weight 3.05
- Gzmk: weight 0.93
- Klf10 (Kruppel-like transcription factor 10): weight 4.31
- Dnal1 (dynein, axonemal, light chain 1): weight 0.96
- Mpzl1 (myelin protein zero-like 1): weight 1.16
- Rab2a: weight 0.97
- Sorcs2 (sortilin-related VPS10 domain containing receptor 2): weight 1.28
- Fermt1: weight 1.97
- Lrp12: weight 2.24
- Tbl2: weight 0.96
- Chrna3: weight 0.76
- Pycr1: weight 2.00
- Rcl1: weight 1.53
- Slc7a1: weight 2.06
- Smc5: weight 1.24
- Septin6: weight 1.36
- Chrnb4: weight 0.66
- Prrc1: weight 1.44
- Usp2: weight 1.13
- Nppb: weight 2.35
- Ddah1 (dimethylarginine dimethylaminohydrolase 1): weight 1.69
- Mcoln3: weight 1.12
- Dlx5: weight 1.20
- Msx1: weight 1.59
- Ifne: weight 1.38
- Med14: weight 0.68
- Kcng1: weight 1.45
- Rest (RE1-silencing transcription factor): weight 0.79
- Edil3: weight 1.72
- Meis3: weight 0.75
- Eno3: weight 0.98
- Slc1a4: weight 2.32
- Chd9 (chromodomain helicase DNA binding protein 9): weight 1.21
- Bmal1: weight 1.74
- Bambi: weight 3.86
- Aven (apoptosis, caspase activation inhibitor): weight 1.60
- Hnf1b: weight 0.73
- Atp6v1g1: weight 1.23
- Vps54: weight 1.57
- Prr15: weight 2.31
- Flnc: weight 1.34
- Ccdc93: weight 1.19
- Grem2: weight 1.36
- Fmnl3: weight 2.39
- Klhl29: weight 0.75
- Ythdf1: weight 1.78
- Setd3: weight 0.82
- Cnnm4: weight 1.14
- Orai2 (ORAI calcium release-activated calcium modulator 2): weight 1.10
- Fgf2: weight 2.08
- Zdhhc17: weight 0.78
- Fmod: weight 0.96
- Actn1 (actinin, alpha 1): weight 2.21
- Ccin: weight 0.79
- Bmp1: weight 0.98
- Cbs (cystathionine beta-synthase): weight 2.55
- Vdr (vitamin D (1,25-dihydroxyvitamin D3) receptor): weight 1.66
- Chrm4: weight 0.74
- Lox: weight 3.29
- Slc35d1: weight 1.69
- Lhx9: weight 0.85
- Fgf18: weight 0.97
- Tars3: weight 1.10
- Trio: weight 1.07
- Pcnx1: weight 0.95
- Phka1: weight 1.24
- Cdk14: weight 1.26
- Ldb3 (LIM domain binding 3): weight 0.93
- Smap1 (small ArfGAP 1): weight 1.52
- Tnfaip8l3: weight 1.01
- Serpine2 (serine (or cysteine) peptidase inhibitor, clade E, member 2): weight 3.28
- Tcp11l1: weight 0.99
- Senp5: weight 0.95
- Slc16a1: weight 1.73
- Arcn1: weight 1.22
- Hspa13: weight 2.01

Genes that fall when the pathway is active (138):
- Nox1 (NADPH oxidase 1): weight -1.05
- Gdf5 (growth differentiation factor 5): weight -1.94
- Cldn11 (claudin 11): weight -3.69
- Ak5 (adenylate kinase 5): weight -3.36
- Abca6 (ATP-binding cassette, sub-family A member 6): weight -3.27
- Msr1 (macrophage scavenger receptor 1): weight -1.76
- Lrrn4cl (LRRN4 C-terminal like): weight -3.78
- Abca8b (ATP-binding cassette, sub-family A member 8b): weight -1.71
- Mrgprf (MAS-related GPR, member F): weight -1.79
- Pde7b (phosphodiesterase 7B): weight -2.93
- Slc14a1 (solute carrier family 14 (urea transporter), member 1): weight -3.74
- Rtl3 (retrotransposon Gag like 3): weight -1.89
- Tspan8 (tetraspanin 8): weight -3.14
- Hsd11b1 (hydroxysteroid 11-beta dehydrogenase 1): weight -4.75
- Cavin2 (caveolae associated 2): weight -2.98
- Bmper (BMP-binding endothelial regulator): weight -2.94
- Anxa10 (annexin A10): weight -4.33
- Kit (Kit proto-oncogene receptor tyrosine kinase): weight -3.19
- Foxa2 (forkhead box A2): weight -1.65
- Osr1 (odd-skipped related transcription factor 1): weight -3.05
- Gpr4 (G protein-coupled receptor 4): weight -1.56
- Abca9 (ATP-binding cassette, sub-family A member 9): weight -1.34
- Arhgap29 (Rho GTPase activating protein 29): weight -2.74
- Smad3 (SMAD family member 3): weight -2.97
- Lpar1 (lysophosphatidic acid receptor 1): weight -3.30
- Kcnk2 (potassium channel, subfamily K, member 2): weight -2.53
- Meox2 (mesenchyme homeobox 2): weight -1.43
- Cnksr3 (Cnksr family member 3): weight -1.93
- Pde1a (phosphodiesterase 1A, calmodulin-dependent): weight -1.40
- Eci3 (enoyl-Coenzyme A delta isomerase 3): weight -2.23
- Eci2 (enoyl-Coenzyme A delta isomerase 2): weight -2.23
- Mgat4c (MGAT4 family, member C): weight -27.80
- Mapre2 (microtubule-associated protein, RP/EB family, member 2): weight -1.35
- Bmp4 (bone morphogenetic protein 4): weight -2.97
- Cdc25b (cell division cycle 25B): weight -2.97
- Nova1 (NOVA alternative splicing regulator 1): weight -1.10
- Agfg2 (ArfGAP with FG repeats 2): weight -0.81
- Tfpi (tissue factor pathway inhibitor): weight -2.59
- Trpa1 (transient receptor potential cation channel, subfamily A, member 1): weight -1.80
- Apoh (apolipoprotein H): weight -1.05
- Pamr1 (peptidase domain containing associated with muscle regeneration 1): weight -1.64
- Atp8b1 (ATPase, class I, type 8B, member 1): weight -2.07
- Cradd (CASP2 and RIPK1 domain containing adaptor with death domain): weight -1.52
- Bdkrb2 (bradykinin receptor, beta 2): weight -2.07
- Plin2 (perilipin 2): weight -2.17
- Anapc13 (anaphase promoting complex subunit 13): weight -1.43
- Letm2 (leucine zipper-EF-hand containing transmembrane protein 2): weight -2.14
- Dennd2a (DENN domain containing 2A): weight -1.70
- Tert (telomerase reverse transcriptase): weight -1.16
- Ppil6 (peptidylprolyl isomerase (cyclophilin)-like 6): weight -0.89
- Tgfbr2 (transforming growth factor, beta receptor II): weight -3.15
- Lrrc20 (leucine rich repeat containing 20): weight -1.57
- Masp1 (MBL associated serine protease 1): weight -0.74
- Lss (lanosterol synthase): weight -1.93
- Tspan4 (tetraspanin 4): weight -1.96
- Pdgfd (platelet-derived growth factor, D polypeptide): weight -2.48
- Ackr4 (atypical chemokine receptor 4): weight -1.92
- Fgf10 (fibroblast growth factor 10): weight -1.05
- Fbxo24 (F-box protein 24): weight -0.70
- Lpar4 (lysophosphatidic acid receptor 4): weight -1.11
- Anxa13 (annexin A13): weight -1.00
- Tm4sf20 (transmembrane 4 L six family member 20): weight -1.37
- Kcnd2 (potassium voltage-gated channel, Shal-related family, member 2): weight -1.40
- Sfrp1 (secreted frizzled-related protein 1): weight -2.54
- Adh1 (alcohol dehydrogenase 1 (class I)): weight -1.47
- Shc3 (src homology 2 domain-containing transforming protein C3): weight -1.04
- Rspo3 (R-spondin 3): weight -2.08
- Pde8b (phosphodiesterase 8B): weight -1.28
- Nrgn (neurogranin): weight -2.39
- Gnai1 (G protein subunit alpha i1): weight -1.97
- Rxfp2 (relaxin/insulin-like family peptide receptor 2): weight -0.90
- Resf1 (retroelement silencing factor 1): weight -2.36
- Fam110b (family with sequence similarity 110, member B): weight -1.53
- Aldh3a2 (aldehyde dehydrogenase family 3, subfamily A2): weight -1.98
- Hc (hemolytic complement): weight -2.15
- Arhgap6 (Rho GTPase activating protein 6): weight -1.03
- Ptn (pleiotrophin): weight -1.32
- Mgarp (mitochondria localized glutamic acid rich protein): weight -2.74
- Mme (membrane metallo endopeptidase): weight -2.74
- Hgf (hepatocyte growth factor): weight -1.27
- Kitl (kit ligand): weight -1.81
- Ar (androgen receptor): weight -1.11
- Dpf3 (double PHD fingers 3): weight -0.88
- Cebpd (CCAAT/enhancer binding protein delta): weight -3.35
- Krtap9-3 (keratin associated protein 9-3): weight -3.53
- Rac2 (Rac family small GTPase 2): weight -2.45
- Gpr37 (G protein-coupled receptor 37): weight -1.68
- Lgsn (lengsin, lens protein with glutamine synthetase domain): weight -1.29
- Hfe (homeostatic iron regulator): weight -0.93
- Wls (wntless WNT ligand secretion mediator): weight -2.60
- Ugcg (UDP-glucose ceramide glucosyltransferase): weight -3.09
- Csgalnact1 (chondroitin sulfate N-acetylgalactosaminyltransferase 1): weight -2.09
- Galnt12 (polypeptide N-acetylgalactosaminyltransferase 12): weight -2.29
- Pdk4 (pyruvate dehydrogenase kinase, isoenzyme 4): weight -2.80
- Evi2b (ecotropic viral integration site 2b): weight -2.65
- Vipr1 (vasoactive intestinal peptide receptor 1): weight -1.86
- Nudt7 (nudix hydrolase 7): weight -1.26
- Mtmr4 (myotubularin related protein 4): weight -1.84
- Enox1 (ecto-NOX disulfide-thiol exchanger 1): weight -1.70
- Rab27b (RAB27B, member RAS oncogene family): weight -1.80
- Baiap2l2 (BAI1-associated protein 2-like 2): weight -0.76
- Ebf2 (early B cell factor 2): weight -0.69
- Pgd (phosphogluconate dehydrogenase): weight -1.21
- Hexb (hexosaminidase B): weight -1.40
- Slc9a5 (solute carrier family 9 (sodium/hydrogen exchanger), member 5): weight -0.53
- Gpr162 (G protein-coupled receptor 162): weight -0.93
- Adamts1 (ADAM metallopeptidase with thrombospondin type 1 motif 1): weight -3.59
- Scn3a (sodium channel, voltage-gated, type III, alpha): weight -1.13
- Coq2 (coenzyme Q2 4-hydroxybenzoate polyprenyltransferase): weight -1.25
- Sema3a (sema domain, immunoglobulin domain (Ig), short basic domain, secreted, (semaphorin) 3A): weight -2.41
- Gabrb2 (gamma-aminobutyric acid type A receptor subunit beta 2): weight -0.69
- Rarg (retinoic acid receptor, gamma): weight -0.89
- Chst8 (carbohydrate sulfotransferase 8): weight -0.75
- Foxf1 (forkhead box F1): weight -1.55
- Adora2b (adenosine A2b receptor): weight -3.48
- Tmtc1 (transmembrane and tetratricopeptide repeat containing 1): weight -2.07
- Dtwd1 (DTW domain containing 1): weight -1.11
- Pcyt2 (phosphate cytidylyltransferase 2, ethanolamine): weight -1.29
- Ppef1 (protein phosphatase with EF hand calcium-binding domain 1): weight -1.08
- Cplx2 (complexin 2): weight -0.58
- Fgf7 (fibroblast growth factor 7): weight -0.95
- Fga (fibrinogen alpha chain): weight -0.87
- Gpsm2 (G-protein signalling modulator 2 (AGS3-like, C. elegans)): weight -2.03
- Nfia (nuclear factor I/A): weight -1.48
- Trpv2 (transient receptor potential cation channel, subfamily V, member 2): weight -1.19
- Arl4c (ADP-ribosylation factor-like 4C): weight -2.00
- Fgl2 (fibrinogen-like protein 2): weight -2.40
- Camk1g (calcium/calmodulin-dependent protein kinase I gamma): weight -0.89
- Serpind1 (serine (or cysteine) peptidase inhibitor, clade D, member 1): weight -2.79
- Plpp2 (phospholipid phosphatase 2): weight -1.44
- Mknk2 (MAP kinase-interacting serine/threonine kinase 2): weight -2.36
- Cited2 (Cbp/p300-interacting transactivator, with Glu/Asp-rich carboxy-terminal domain, 2): weight -3.40
- Tns2 (tensin 2): weight -1.54
- Itgb8 (integrin beta 8): weight -2.38
- Rbm47 (RNA binding motif protein 47): weight -1.51
- Klkb1 (kallikrein B, plasma 1): weight -0.74
- Parp4 (poly (ADP-ribose) polymerase family, member 4): weight -1.60
- Cat (catalase): weight -1.61
